# diprophylline-1853

Organism: Homo sapiens
Source: Harmonizome dataset CMAP Signatures of Differentially Expressed Genes for Small Molecules
Set type: small molecule perturbation
Association: gene-small molecule associations by differential expression of gene following small molecule perturbation
Measurement: gene expression by microarray

Increased expression (99):
ABR, AGT, AK1, ALS2CL, AP1G2, ARNT, ATP6V0A1, ATP8B2, CASK, CASP2, CBL, CDC14A, CDH6, CSF2RA, CTC1, CYB561, DAPK3, DHRS9, DNASE2, DSTYK, E2F4, EFNA3, EPHB2, ERN2, ERP44,
FAS, FCF1, FKBP5, GALNT10, GARRE1, GK3, HIPK2, HK2, HNRNPUL2, HSDL2, HSPA4, IGHG1, ITGB1BP1, ITPR2, KPNB1, KRIT1, LIG4, LPAR1, LSM14B, LSM4, MAP3K20, MAPK3, MAST2, MCOLN1, MED28,
MED6, MIS18BP1, MMP19, MST1, MUL1, MZT2B, NCDN, NDE1, NEFH, NR2F2, NRP1, PAFAH2, PDLIM7, PDXK, PICALM, POFUT1, RBFOX1, RHOBTB2, RPL35A, RPP25, RPS2, RYK, SCN10A, SERBP1, SFI1,
SHARPIN, SIGLEC7, SLC15A3, SLC25A44, SLC35A2, SNTB1, SOX4, SUGP1, TCF7L2, TFDP2, TGFBRAP1, TNFSF13, TPD52, TPI1, TPP1, TRIM36, TSPAN4, USP46, USP5, ZBTB40, ZC3H3, ZNF668, ZNF783, ZNF816

Decreased expression (99):
POLR1HASP, ERCC8, UNC119, GNB1L, METTL1, ZKSCAN3, FCGRT, H2BC10, GPR27, PRR7, MOB3B, IPPK, RAC3, MANSC1, H2BC11, AEN, MRPL44, PYCR1, SNHG20, ARHGAP12, SRD5A3, TIMP2, CHST2, CIAO3, ASTE1,
DTX4, MAP3K11, ENTPD7, ADPRM, SH3TC1, ZNF862, LINC00597, QTRT1, CCDC9, LOC157562, PIP5K1C, SARS2, SLC39A7, MOCS3, NPM3, WDR33, PADI2, CLDN15, ZNF32, GNG7, PRKRIP1, SERPINE2, ZNF506, TOLLIP, RGP1,
PRAF2, TMEM134, TUFT1, SECISBP2, TNFRSF12A, SCAMP3, H3C10, A1CF, UAP1L1, BAMBI, CENPT, GALNS, PRRG4, NKRF, POLH, TESK1, TRIM25, DOLK, XYLT2, MDM4, LY6E, MAST3, MED9, H2BC4, SURF2,
TAF1C, FUT8, DHX57, ZNHIT2, GIPC1, DENND1C, DNASE1L1, STX5, USB1, P2RX7, TMA16, TFAP4, RPAP1, NT5C, DNAJB2, ZNF747, PTH2R, MBTPS2, TPRA1, ZNF215, CORO7, NINJ2, UPK3A, TRAPPC14
